# TIMM9

Organism: Homo sapiens
Source: Harmonizome dataset CM4AI KOLF21J CRISPRi Gene Perturbation Atlas
Set type: gene perturbation
Association: gene-gene perturbation associations by differential expression of gene A following perturbation of gene B
Measurement: gene expression by RNA-seq

translocase of inner mitochondrial membrane 9 homolog (yeast). TIMM9 belongs to a family of evolutionarily conserved proteins that are organized in heterooligomeric complexes in the mitochondrial intermembrane space. These proteins mediate the import and insertion of hydrophobic membrane proteins into the mitochondrial inner membrane.[supplied by OMIM, Apr 2004] (NCBI Entrez Gene Database, 26520)

Increased expression (38):
SCAND3, ADAMTSL1, HAS2, CCDC85A, CORO1A, SULT1A3, TOMM20L, SERPINE1, GPR155, CYB561D2, SLC26A7, C17orf67, HAPLN1, STPG2, MFSD1, ODAD4, ZNF324B, C1R, PIH1D2, PTRH1, UBE2D4, KIFC2, VPS37D, ZBBX, KAT2B,
ADAMTS17, ALDH1A1, ZNF480, ALKBH3, CHST12, CHST15, DCLRE1B, ANKRD35, IRAK4, TAGLN, QRICH2, C1QTNF4, WIF1

Decreased expression (37):
- GOLGA8B (golgin A8 family member B)
- NFRKB (nuclear factor related to kappaB binding protein)
- ZNF765 (zinc finger protein 765)
- MAP7D1 (MAP7 domain containing 1)
- LDOC1 (LDOC1 regulator of NFKB signaling)
- NAB1 (NGFI-A binding protein 1)
- LYRM4 (LYR motif containing 4)
- HDX (highly divergent homeobox)
- LRFN1 (leucine rich repeat and fibronectin type III domain containing 1)
- RRAGC (Ras related GTP binding C)
- PI4K2A (phosphatidylinositol 4-kinase type 2 alpha)
- SATB2 (SATB homeobox 2)
- BCLAF3 (BCLAF1 and THRAP3 family member 3)
- H2AC25 (H2A clustered histone 25)
- WHR1 (winged helix repair factor 1)
- FAM53B (family with sequence similarity 53 member B)
- PCBP4 (poly(rC) binding protein 4)
- KLRG1 (killer cell lectin like receptor G1)
- MPV17L (MPV17 mitochondrial inner membrane protein like)
- NLGN1 (neuroligin 1)
- LIAS (lipoic acid synthetase)
- ZNF844 (zinc finger protein 844)
- NHERF2 (NHERF family PDZ scaffold protein 2)
- TSPAN17 (tetraspanin 17)
- HMOX2 (heme oxygenase 2)
- TTC23 (tetratricopeptide repeat domain 23)
- RIC3 (RIC3 acetylcholine receptor chaperone)
- SCPEP1 (serine carboxypeptidase 1)
- CIB1 (calcium and integrin binding 1)
- RHBDF2 (rhomboid 5 homolog 2)
- CAMK2N1 (calcium/calmodulin dependent protein kinase II inhibitor 1)
- CMC4 (C-X9-C motif containing 4)
- LYRM7 (LYR motif containing 7)
- GRB10 (growth factor receptor bound protein 10)
- THAP6 (THAP domain containing 6)
- ZNF846 (zinc finger protein 846)
- EPB41L1 (erythrocyte membrane protein band 4.1 like 1)
